COMT
Homo sapiens, Harmonizome dataset CM4AI KOLF21J CRISPRi Gene Perturbation Atlas

catechol-O-methyltransferase. Catechol-O-methyltransferase catalyzes the transfer of a methyl group from S-adenosylmethionine to catecholamines, including the neurotransmitters dopamine, epinephrine, and norepinephrine. This O-methylation results in one of the major degradative pathways of the catecholamine transmitters. In addition to its role in the metabolism of endogenous substances, COMT is important in the metabolism of catechol drugs used in the treatment of hypertension, asthma, and Parkinson disease. COMT is found in two forms in tissues, a soluble form (S-COMT) and a membrane-bound form (MB-COMT). The differences between S-COMT and MB-COMT reside within the N-termini. Several transcript variants are formed through the use of alternative translation initiation sites and promoters. [provided by RefSeq, Sep 2008] (NCBI Entrez Gene Database, 1312)

Set type: gene perturbation
Association: gene-gene perturbation associations by differential expression of gene A following perturbation of gene B
Measurement: gene expression by RNA-seq

Increased expression (242):
NUTM2B, TPTE2, TNFRSF9, GADL1, THRSP, TOMM20L, FMOD, KLK7, ZNF843, PDE1B, SLC34A2, FAM186A, FAM163A, MYL5, DGAT2L6, PLGLB1, LDB3, AQP4, ENPP6, CYGB, TLE6, HEPHL1, FGF9, LPA, ESPNL,
CELA3B, CFHR3, TMEM176A, COL19A1, NAPSA, SERPINA10, NOTO, SLC5A1, CDH5, MS4A4E, GPR55, WEE2, HGD, TNIP3, PSCA, WNT8B, MMP28, KLHDC8B, MYO1G, CPLX4, TMC2, AIPL1, TNS4, OR2AJ1, LRRC10B,
NOD2, GSTM5, OR2AG1, OR2J2, KCNJ9, PAX7, LYVE1, MYOM3, FOXR1, SPATA31G1, STING1, GOLGA6L7, C3AR1, CXCL13, MGAT4D, HOXC13, RD3, SMPX, WDR64, TMEM40, MSANTD5, CIROP, CIMIP4, IRF2-DT, LOC124906010,
CD8B2, CTXND1, H4C14, AKAIN1, MAJIN, DIPK1C, TAFA3, DOK2, SPATA25, RNF113B, TLR7, CACNA1S, CD79A, MAGEB3, ARL5C, DMP1, DTHD1, IL12RB1, LBHD1, SLC12A3, PIWIL1, GPR37L1, OR51M1, TBX10, NDP,
TOX2, LRRC70, SAMD11, C7, C7orf57, NPFF, FAM3D, HIC1, GOLGA6A, APOBEC3H, ENDOU, FOXE3, LMOD3, PLA2G4E, CLEC18C, VWA7, SUPT20HL1, GPR50, HSPB2, OCM, PRND, NTSR2, ABHD1, TF, TMIGD2,
ANKRD33, IFNL4, KCNK3, RNASE11, ANKRD63, TPSB2, CXCR6, BTNL2, SLC6A13, C16orf78, DQX1, COX6A2, EBLN1, FIBIN, CTAGE15, CGB2, EDN1, CNTF, BRD7, ZNF132, LPAR5, PRDM1, LDLRAD1, ANGPTL5, GPR17,
RAB7B, FOXG1, OR14A2, MYADML2, CLUL1, ISLR2, PRG2, ERVV-1, ADAM18, HOXB1, WAS, CLEC18B, GOLGA8K, GOLGA8R, ADAM29, RGPD5, PRRX1, ROM1, POTEF, VTCN1, GH1, SCNN1D, PDCD1LG2, IBSP, DUOXA1,
RGS8, NKX6-1, LEUTX, CSF1R, SLC39A9, CRB1, NETO2, H4C9, ARHGAP40, MICALL2, MAD2L1BP, P3H3, CREB5, LSM2, SNRPG, ORC4, SAT1, BCAR1, S100A2, ABCB11, B4GALT5, LYPLA1, CDK16, HPCAL4, CDK5RAP2,
TMEM47, SMC2, RYR3, CMSS1, RGPD3, RAC1, ZNF493, WDR18, DUSP9, HTR4, BCL7A, C19orf44, MORC4, GRM6, MVB12B, FAM20A, ECSIT, ARMC6, CHRAC1, DYNC2LI1, USP32, CHST3, ETS2, TMEM132B, MATCAP2,
FMO3, DCAF6, UAP1, NBPF1, ZYG11B, NMU, HAX1, ANKRD9, NAGPA, TTF2, ZNF79, PUS10, SLC38A12, DEPDC4, ZMYM1, HEMK1, BBLN

Decreased expression (97):
- RBP2 (retinol binding protein 2)
- SYBU (syntabulin)
- HLA-DMB (major histocompatibility complex, class II, DM beta)
- NT5E (5'-nucleotidase ecto)
- TRPV3 (transient receptor potential cation channel subfamily V member 3)
- BHLHE40 (basic helix-loop-helix family member e40)
- TTLL1 (TTL family tubulin polyglutamylase complex subunit L1)
- CSNK2A3 (casein kinase 2 alpha 3)
- SPACDR (sperm acrosome developmental regulator)
- CLCNKB (chloride voltage-gated channel Kb)
- CBFA2T3 (CBFA2/RUNX1 partner transcriptional co-repressor 3)
- APOB (apolipoprotein B)
- SHCBP1L (SHC binding and spindle associated 1 like)
- NPSR1 (neuropeptide S receptor 1)
- BRME1 (break repair meiotic recombinase recruitment factor 1)
- STYXL2 (serine/threonine/tyrosine interacting like 2)
- FAM107A (family with sequence similarity 107 member A)
- ASIC4 (acid sensing ion channel subunit family member 4)
- TACSTD2 (tumor associated calcium signal transducer 2)
- TUBA3E (tubulin alpha 3e)
- NKX3-1 (NK3 homeobox 1)
- TBX22 (T-box transcription factor 22)
- EIF3CL (eukaryotic translation initiation factor 3 subunit C like)
- SIRPB2 (signal regulatory protein beta 2)
- ABCG8 (ATP binding cassette subfamily G member 8)
- CDHR4 (cadherin related family member 4)
- CCNI2 (cyclin I family member 2)
- EXTL1 (exostosin like glycosyltransferase 1)
- CCNA1 (cyclin A1)
- ILDR2 (immunoglobulin like domain containing receptor 2)
- THBD (thrombomodulin)
- EIF4E1B (eukaryotic translation initiation factor 4E family member 1B)
- PLCL2 (phospholipase C like 2)
- PSMC1 (proteasome 26S subunit, ATPase 1)
- EFNA3 (ephrin A3)
- PARP9 (poly(ADP-ribose) polymerase family member 9)
- EPHX1 (epoxide hydrolase 1)
- CCDC74B (coiled-coil domain containing 74B)
- MAP3K12 (mitogen-activated protein kinase kinase kinase 12)
- CAND2 (cullin associated and neddylation dissociated 2 (putative))
- ELAC1 (elaC ribonuclease Z 1)
- TAGLN2 (transgelin 2)
- FRS3 (fibroblast growth factor receptor substrate 3)
- SLA (Src like adaptor)
- SLC5A2 (solute carrier family 5 member 2)
- MTHFSD (methenyltetrahydrofolate synthetase domain containing)
- RLIM (ring finger protein, LIM domain interacting)
- LRRC9 (leucine rich repeat containing 9)
- AGBL5 (AGBL carboxypeptidase 5)
- SLC25A33 (solute carrier family 25 member 33)
- SUPV3L1 (Suv3 like RNA helicase)
- PHETA2 (PH domain containing endocytic trafficking adaptor 2)
- TMEM11 (transmembrane protein 11)
- RTL4 (retrotransposon Gag like 4)
- MTIF2 (mitochondrial translational initiation factor 2)
- SKA3 (spindle and kinetochore associated complex subunit 3)
- COQ9 (coenzyme Q9)
- SERF2 (small EDRK-rich factor 2)
- TNMD (tenomodulin)
- AGT (angiotensinogen)
- ANKRD36B (ankyrin repeat domain 36B)
- NOS3 (nitric oxide synthase 3)
- IL11RA (interleukin 11 receptor subunit alpha)
- GDPGP1 (GDP-D-glucose phosphorylase 1)
- SPTBN4 (spectrin beta, non-erythrocytic 4)
- SEPTIN1 (septin 1)
- TM6SF1 (transmembrane 6 superfamily member 1)
- RBM46 (RNA binding motif protein 46)
- CLNK (cytokine dependent hematopoietic cell linker)
- FBXO43 (F-box protein 43)
- CD36 (CD36 molecule (CD36 blood group))
- ZBBX (zinc finger B-box domain containing)
- NEFL (neurofilament light chain)
- DTX3 (deltex E3 ubiquitin ligase 3)
- ACIN1 (apoptotic chromatin condensation inducer 1)
- TAS2R30 (taste 2 receptor member 30)
- BEST4 (bestrophin 4)
- MTERF1 (mitochondrial transcription termination factor 1)
- LIMS2 (LIM zinc finger domain containing 2)
- ITGB4 (integrin subunit beta 4)
- DOK1 (docking protein 1)
- PPOX (protoporphyrinogen oxidase)
- PDSS2 (decaprenyl diphosphate synthase subunit 2)
- SLC27A5 (solute carrier family 27 member 5)
- TADA2B (transcriptional adaptor 2B)
- NCLN (nicalin)
- RGS7 (regulator of G protein signaling 7)
- VWCE (von Willebrand factor C and EGF domains)
- KCNG3 (potassium voltage-gated channel modifier subfamily G member 3)
- HSD17B12 (hydroxysteroid 17-beta dehydrogenase 12)
- SMARCA5 (SNF2 related chromatin remodeling ATPase 5)
- PIGS (phosphatidylinositol glycan anchor biosynthesis class S)
- ZNF177 (zinc finger protein 177)
- GNB3 (G protein subunit beta 3)
- DNAJC3 (DnaJ heat shock protein family (Hsp40) member C3)
- ZNF771 (zinc finger protein 771)
- UTP15 (UTP15 small subunit processome component)
